# AA-39-ZQ15_10uM

Organism: Homo sapiens
Source: Harmonizome dataset NIBR DRUG-seq U2OS MoA Box Gene Expression Profiles
Set type: drug perturbation
Association: gene-drug perturbation associations by differential expression of gene following drug perturbation
Measurement: gene expression by RNA-seq

Dose=10uM, Phenylbutyric acid, Histone Deacetylase (HDAC) Inhibitors;Apoptosis Inducers targeting HDAC3 (Novartis, 4775)

Increased expression (1):
- HSPB1 (heat shock protein family B (small) member 1)

Decreased expression (4):
- EIF1B (eukaryotic translation initiation factor 1B)
- WEE1 (WEE1 G2 checkpoint kinase)
- USO1 (USO1 vesicle transport factor)
- BORA (BORA aurora kinase A activator)

Link: https://pubchem.ncbi.nlm.nih.gov/compound/4775
